Organism: Homo sapiens
Source: KnockTF
Method: differential expression after knockdown or knockout of a transcription factor or cofactor; direction is not given

Most changed genes, in the source's order (500):
RHOXF2B, CNTNAP1, AARSD1, MAGEA6, MAGEA12, ELAVL2, PCDHGC5, SCNN1D, RHOXF2, FAP, HGD, MAGEA3, SOX3, HRNR, TNXB, LIME1, ENTPD2, C3, MIR589, CACNB2, CDK3, CPA4, TSKS, PCDHGC4, DRD4,
PLIN4, IGSF9, RORC, CREB5, HSPG2, SYCP1, TNFRSF8, GP1BA, NCOR2, SLC38A3, RBM44, SCARNA7, ADAMTS13, CHRNB4, CEP170P1, XKR7, MIR3176, BCAM, RBPJL, TCOF1, CEL, DOC2B, KCNV2, SHISA3, TSPAN7,
ADRA2A, ARHGEF5, SEMA3B, SCARF2, KCND3, CSAG1, TNRC18, MXRA8, SMARCA4, UCKL1-AS1, CTNNA3, BHLHE41, CHAD, MRO, CYP2W1, B4GALNT2, RRBP1, NUMA1, UNC13A, EPPK1, KDM6B, FGF22, AVPR2, ANKRD24, CLDN20,
NRXN2, MYADML2, CEACAM19, HAP1, MYO9B, ZNF629, HOOK1, BSN, AEBP1, NBPF10, LRP5L, MYO18A, FCN1, TRIM56, PCLO, PKD1, MRC2, MYH9, JMJD7-PLA2G4B, CD80, DPYSL4, CAGE1, GRK1, ZNF30, KANK4,
TDRG1, KLHL4, TAC3, CDC50B, MYO15B, CMYA5, TCF20, WNK2, SSC5D, CARD11, COL6A2, POU2F2, CDC42BPG, MYH14, TLN1, KCNJ14, LHX4, ANKRD23, ADCY5, PLA2G4F, PLCD4, MIR4292, NFIC, NLRP6, GABRR2,
RSPH4A, FXYD2, DUOXA1, CCR10, SOAT2, GIPC3, SLC26A1, HOXA6, SLC25A34, KCNAB3, MAP1A, KCP, CNOT12, CELSR1, SLX4, EML5, MIR570, CPT1B, MIR4258, IL17RD, SLC23A1, TRIM74, ARL13A, KIAA1755, CEACAM1,
DLG5, TRIM66, SMTNL2, SETD1A, MAP7D1, MAN2B1, HIVEP3, AKNA, SAFB2, SPDYE1, SNORA22, SCARA3, GOLGA4, REXO1, ZNF865, LRP1, DOT1L, PRR12, PLEKHA6, C22orf23, TNFRSF19, SPAG17, ZNF154, ASAP3, RHBG,
MZB1, C12orf71, P2RX2, TPTE2P3, CHRNA3, SHBG, CD5, TEX12, RHBDL2, NTRK1, AADACL2, MYO16, HIGD2B, CMTM2, CEACAM22P, DNASE1L2, ZBTB7A, SRRM2, CUX1, PLEC, ZNF469, SPEN, CD160, TCHH, EP400,
CDC42BPB, PPP1R13B, CA2, BRPF1, CIC, AHDC1, KIF7, GABBR1, FLNA, EPHA2, SGSM3, UCP3, MAGI1, ZNF843, KRTCAP3, KLHL32, TPD52L1, PRR15, AP3D1, FAM193A, ABCA2, SERPINE1, HERC2P3, ZNF37A, BCL9L,
COL6A1, CLEC4G, ZNF512B, ANKRD13B, MYBBP1A, AMH, FOXQ1, DNM1P35, MAPK8IP3, GAB2, CNOT3, PCNT, FOXP4, GNMT, CIZ1, KCNC3, KTN1, MAML2, ATN1, GPATCH4, CUX2, PAX5, WNK4, FRMD5, CYP4F3,
DNLZ, LDLRAD2, APOA2, C2orf81, ABHD14A-ACY1, MYH15, FAM157A, PDE6A, APBA1, GPR179, COLEC12, BAIAP2L2, PDGFB, DSCR9, MAP1LC3C, BMP7, TNK2, SHANK3, GPR132, HCFC1, HIP1, ASB16, POLR2A, OXCT2, FAM90A1,
UPF3B, FBXW4P1, CHD2, PCDHGB6, COL4A4, LZTS1, MSTO2P, OBSCN, MKI67, CLIP2, NOTCH3, HOXA2, CASZ1, FYCO1, RTEL1, ERC1, EP300, NOP14, GIGYF1, ARHGEF11, SMARCC2, INTS1, ACIN1, FOXO3B, ALPK3,
CLSPN, SNAPC4, ZNF142, ARHGEF18, PILRB, COLQ, CXCL2, PRR18, DNAJB13, SNORD15B, HAR1A, PRR11, CREBBP, FN1, NOTCH1, PHRF1, PLXNA1, ZSWIM1, CHERP, SAFB, ZC3H7B, KIF21B, SACK1H, PTPN14, APOE,
NOP2, NDRG4, GFAP, ZZEF1, TERT, ARHGAP39, SPTB, DNAJC2, SUPT6H, NCKAP5L, GOLGA2, SEC31B, ZNF609, CHAF1A, PLCB3, ARHGAP23, CDK5RAP3, ATP2A1, CC2D1A, ZC3H4, TNS1, SPTBN1, MASP2, MAML3, CELSR2,
ZC3H18, LRP5, MUC1, DAB2IP, FGF18, ELL3, SLC30A2, CFHR1, CHIT1, MIR339, CHAT, WNT1, KLHL33, CYP2F1, GNG2, MAPK10, RSPO2, TMEM179, RXRG, CACNA1S, AVPR1B, CR1L, FEV, GPRIN3, ANXA10,
SCGB3A2, ALDH8A1, PKP3, SLC39A12, DYDC1, SCARNA11, CLDN6, MAF, FUT6, FPR3, PCDH11Y, WDR81, SFSWAP, ADM2, NCOA6, CASKIN2, RNF40, CLASRP, PLXND1, KRI1, IQCE, CBFA2T3, PTPN13, UACA, PHF21A,
SETD2, EIF4G1, GNB3, SCAF1, ZNF587, CHD3, SIPA1L3, SMG6, PIP5K1C, BRD4, LRP4, GRIN3B, ACTA2, NEFH, MINK1, TAOK2, EMILIN3, ICOSLG, FAN1, JAG2, LMTK3, CROCCP3, FITM1, ZNF486, CCDC88B,
FRMD4A, ACTN4, EME2, IGF2BP2, EGR1, PHACTR4, HDLBP, SCRIB, SMC4, CDC42BPA, NLGN3, GPR158, CABIN1, MEGF8, LY6G5B, TAF3, SART1, KIAA1614, GALNT6, ADAMTS10, MEG3, MLXIP, CEP164, NBPF11, MYH10,
PTPN23, ZFHX2, RAI1, ANKRD11, EIF3A, RUSC2, ANO8, MDC1, ATP1A3, YLPM1, STARD9, PLEKHG2, A2M, NNAT, MEGF10, FOXD3, ZC3H11A, ZNF366, HLA-DOB, FAM157B, SOX6, SNORD116-2, SNORD116-24, SULT1A3, ZNF37BP,
ZNF335, DAGLA, KIF1C, DYRK1B, CRMP1, KCNQ4, CCDC27, MNS1, KIF15, GHRLOS, MICALL1, CDK11B, PTPRF, GON4L, RREB1, SLAMF1, TLX1, PCDHB2, TAS2R43, FGFRL1, RPTOR, BCORL1, ZMIZ2, BICD2, MAP4

Perturbed factor: NFATC2 (DataSet_03_418)
